Organism: Homo sapiens
Source: Enrichr library LINCS L1000 Chem Pert
Set type: genes differentially expressed after treatment with a drug or compound
Resource: https://clue.io/

Up-regulated or higher (33):
ACHE, BET1, BNIP3, CD4, CLCNKB, CNDP2, CYP1A2, DTNA, DTNB, DUSP7, ESR1, HAVCR1, HNRNPM, HSPG2, IFT74, IL16, LPAR2, POLR1HASP, PRPF4, PRR5, SNHG20, TDRD3, TRAK2, ZNF839, ZNF84,
ZNF93, ZNHIT1, ZNRF4, ZP2, ZPBP, ZRSR2, ZSCAN12, ZYX

Down-regulated or lower (38):
- ABHD5 (abhydrolase domain containing 5, lysophosphatidic acid acyltransferase)
- ADAR (adenosine deaminase RNA specific)
- ADSS2 (adenylosuccinate synthase 2)
- ARHGEF18 (Rho/Rac guanine nucleotide exchange factor 18)
- ARRB2 (arrestin beta 2)
- ASGR2 (asialoglycoprotein receptor 2)
- ATP8A1 (ATPase phospholipid transporting 8A1)
- B9D2 (B9 domain containing 2)
- BACE2 (beta-secretase 2)
- BLCAP (BLCAP apoptosis inducing factor)
- CCL5 (C-C motif chemokine ligand 5)
- CEP97 (centrosomal protein 97)
- CHEK1 (checkpoint kinase 1)
- COPS7B (COP9 signalosome subunit 7B)
- COPS8 (COP9 signalosome subunit 8)
- CSTF1 (cleavage stimulation factor subunit 1)
- CUL4A (cullin 4A)
- CXCR1 (C-X-C motif chemokine receptor 1)
- CYP2A6 (cytochrome P450 family 2 subfamily A member 6)
- DAPK2 (death associated protein kinase 2)
- DOCK6 (dedicator of cytokinesis 6)
- DUSP4 (dual specificity phosphatase 4)
- EHMT1 (euchromatic histone lysine methyltransferase 1)
- GOLGB1 (golgin B1)
- GRID2 (glutamate ionotropic receptor delta type subunit 2)
- GTSE1 (G2 and S-phase expressed 1)
- INPP1 (inositol polyphosphate-1-phosphatase)
- LSR (lipolysis stimulated lipoprotein receptor)
- METRN (meteorin, glial cell differentiation regulator)
- NFE2L2 (NFE2 like bZIP transcription factor 2)
- NKAPD1 (NKAP domain containing 1)
- NRIP1 (nuclear receptor interacting protein 1)
- POLB (DNA polymerase beta)
- POLE2 (DNA polymerase epsilon 2, accessory subunit)
- PUM2 (pumilio RNA binding family member 2)
- RAI14 (retinoic acid induced 14)
- SUGCT (succinyl-CoA:glutarate-CoA transferase)
- ZWINT (ZW10 interacting kinetochore protein)

Set: CPC012 ASC 24H-BRD-K68588778-10.0
